Organism: Homo sapiens
Source: Harmonizome dataset Carcinogenome Chemical Perturbation Carcinogenicity Signatures
Set type: small molecule perturbation
Association: gene-small molecule perturbation associations by differential expression of gene following small molecule perturbation
Measurement: gene expression by L1000 assay

Increased expression (10):
PTGS2 ADAM10 PPP1R13B UGDH SESN1 METRN SNX11 TMX2 NCOA4 ATP5MC1

Decreased expression (21):
- EXOSC4 (exosome component 4)
- KRT14 (keratin 14)
- SLC7A5 (solute carrier family 7 member 5)
- TNIP1 (TNFAIP3 interacting protein 1)
- ADI1 (acireductone dioxygenase 1)
- CD320 (CD320 molecule)
- RNF167 (ring finger protein 167)
- DNAJA3 (DnaJ heat shock protein family (Hsp40) member A3)
- CORO1A (coronin 1A)
- PFN1 (profilin 1)
- COPS7A (COP9 signalosome subunit 7A)
- HS2ST1 (heparan sulfate 2-O-sulfotransferase 1)
- ETS1 (ETS proto-oncogene 1, transcription factor)
- MT2A (metallothionein 2A)
- XPO7 (exportin 7)
- SOCS1 (suppressor of cytokine signaling 1)
- WASHC4 (WASH complex subunit 4)
- PPP2R5E (protein phosphatase 2 regulatory subunit B'epsilon)
- AOX1 (aldehyde oxidase 1)
- SLC47A1 (solute carrier family 47 member 1)
- LIMD2 (LIM domain containing 2)

Gene list: CRCGN017_MCF10A.WT.HP_24H:H17
caffeine 33.99 um perturbation at 24 h in MCF10A.WT.HP (Carcinogenome)
